Linc-RAM experiment 202
Mus musculus, LncRNA2Target, expression changes after lncRNA knockdown or overexpression

Genes that go up (558):
1110002E22Rik, 1500015L24Rik, 1600014C23Rik, 1700010K24Rik, 2410080I02Rik, 2410137M14Rik, 2810429I04Rik, 3200001D21Rik, 4632411P08Rik, 4930405O22Rik, 4930423D24Rik, 4930429D17Rik, 4930444A19Rik, 4930448H16Rik, 4930461C15Rik, 4930505N22Rik, 4930518C09Rik, 4930534H03Rik, 4932702P03Rik, 5031434C07Rik, 5430403N17Rik, 9530026F06Rik, A430108G06Rik, A930104D05Rik, AB041806,
Abca3, Abcd3, Abhd17c, Abi3bp, Acaa2, Acat2, Acox2, Acsl3, Acta2, Actg1, Actg2, Actn4, Acvr1, Adam12, Adamts12, Adcy4, Aebp1, Agl, Agrn, Ahr, Ahsa1, Aldh1l2, Angpt4, Ank, Ankrd50,
Ankrd65, Apobec1, Arfip1, Arfip2, Arhgap25, Arhgef11, Arrb1, Asah1, Asap1, Asmt, Asns, Asrgl1, Atf5, Atp5f1a, Atp5mj, Atp6v0c, AY512931, B230206I08Rik, B230398E01Rik, Bace1, Bcl10, Bdnf, Bgn, Bid, Bmf,
C230035I16Rik, C3, Cald1, Calr, Capg, Capn6, Cars1, Cbfa2t2-ps1, Cbr2, Ccdc121, Ccdc92b, Ccl2, Ccn1, Ccn4, Ccnd2, Cd101, Cdh11, Cdh5, Cdk16, Cemip2, Cfap73, Chd3, Chst1, Chst2, Cilp,
Clip3, Cmklr1, Cmtm7, Cnn1, Cnn2, Col12a1, Col1a1, Col1a2, Col2a1, Col5a1, Col5a2, Col6a1, Col6a3, Cope, Cotl1, Cplane1, Creb3l1, Crlf1, Csf1, Csnk1a1, Csnk2a1, Ct45a, Ctbp2, Ctdspl, Cth,
Cthrc1, Ctnna1, Ctxnd1, Cxcr5, Cyb5a, Cyth4, Dbi, Dbp, Dclk1, Ddah1, Ddx19b, Dennd2b, Dgkk, Disp1, Dlk2, Dnpep, Dock5, Dpp9, Dpy19l1, Dpysl3, Dse, Dynlt1-ps1, Ebp, Edaradd, Eef1g,
Efcab12, Ehbp1l1, Eif3c, Eif4a-ps4, Eno2, Epb41l3, Ephb6, Epn2, Eva1b, Evpl, F3, Fam20a, Fam3c, Fam78b, Fat1, Fat4, Fgf9, Fkbp9, Flna, Flot1, Folr1, Foxf2, Foxs1, Fth1, Fut7,
Fxyd5, G0s2, Galnt13, Garre1, Gars1, Gbp2, Gldn, Gli3, Glmp, Gm10175, Gm10549, Gm1070, Gm11274, Gm11415, Gm11599, Gm11667, Gm12338, Gm12366, Gm12763, Gm13007, Gm13288, Gm13293, Gm13498, Gm13545, Gm13583,
Gm13594, Gm13902, Gm13985, Gm14051, Gm14162, Gm15063, Gm15196, Gm15421, Gm15454, Gm15772, Gm15782, Gm15801, Gm16063, Gm16096, Gm16123, Gm16416, Gm18622, Gm18840, Gm19353, Gm20100, Gm20379, Gm2076, Gm2253, Gm2541, Gm26671,
Gm26812, Gm28523, Gm28535, Gm30414, Gm33180, Gm3362, Gm33882, Gm36543, Gm40, Gm4518, Gm46209, Gm46224, Gm4798, Gm4853, Gm5345, Gm5561, Gm5652, Gm5687, Gm5692, Gm6365, Gm6578, Gm6749, Gm6969, Gm7417, Gm7565,
Gm7928, Gm8338, Gpc4, Gpr176, Gpr37, Grik5, Gucy1a2, Gucy2g, Gvin2, Gxylt1, H1f10, H2ac8, H2ax, H2bc3, H2bc4, Hcfc1r1, Hdac3, Hdgfl3, Helz2, Herpud1, Hk2, Hnrnpul1, Hook2, Igfbp7, Iigp1c,
Impa2, Inhba, Inpp4a, Ipo7, Ipo9, Iqgap1, Irak2, Irgm1, Irs1, Isg20, Islr, Itgb5, Jph2, Kank4, Kansl2-ps, Kcnab1, Kcnh2, Kctd1, Kdm5b, Kif1a, Kirrel3, Kl, Klb, Klhl33, Kmt5b,
Kptn, Lilrb4b, Lman2, Lmf2, Lox, Lratd2, Lrrc75a, Lrrk1, Lrrk2, Ltbp2, Maml1, Maoa, Maob, Map2k3, Marc2, Mbnl1, Megf10, Mgst1, Miga1, Mir133a-1hg, Mir26a-2, Mir301b, Mir5618, Mir6946, Mixl1,
Mllt6, Mmp8, Mmp9, Mrpl14, Mrpl38, Mrpl54, Ms4a4d, mt-Atp6, Mthfd2, Mtss2, Mucl3, Mvb12b, Mvk, Myl10, Myl9, Mylk, Nacc2, Naip2, Nat8l, Ncr3-ps, Ndnf, Ndrg3, Ndst1, Ndufa1, Nek10,
Nenf, Nfe2l1, Nid2, Nktr, Npm1, Nr2f2, Nrp2, Nsg1, Nuggc, Nxf3, Olfml3, Or1e34, Or1j15, P4ha3, P4hb, Pcdh18, Pcdh7, Pcdhgc3, Pcyt2, Pdgfrb, Pdha1, Pdia3, Pdia4, Pdk1, Pdk3,
Pdzrn3, Peg10, Phka1, Phldb2, Piezo2, Pipox, Plaat1, Plbd1, Plcb2, Plekha4, Plxna3, Plxnb1, Plxnb2, Podnl1, Pofut1, Polr2l, Postn, Ppia, Pprc1, Prex2, Prr15, Prrx2, Psat1, Psmb10, Ptk7,
Ptms, Ptprf, Ptprn, Rab32, Ranbp3, Rasa3, Rasl10b, Rcn3, Rev1, Rflnb, Rftn2, Rgl1, Rgs17, Rgs2, Rhbdf1, Ripk3, Rpl10a-ps4, Rpl13, Rpl15, Rpl17, Rpl18, Rpl19, Rpl19-ps1, Rpl19-ps11, Rpl21-ps4,
Rpl21-ps9, Rpl27-ps1, Rpl29, Rpl32, Rpl34, Rpl35, Rpl36a, Rpl36a-ps2, Rpl37, Rpl37a, Rpl38, Rpl5, Rpl7a, Rps10, Rps11, Rps14, Rps15a, Rps16, Rps2, Rps2-ps10, Rps27, Rps27-ps1, Rps27a, Rps29, Rps3,
Rps4x-ps, Rpsa, Rtl3, S1pr3, Scd2, Sdc3, Sec61g, Septin8, Serf2, Serpinb6b, Serpinh1, Sf3b4, Shc1, Sik2, Sirt2, Slc10a7, Slc12a7, Slc16a14, Slc20a1, Slc2a6, Slc66a2, Slc7a2, Slfn3, Smoc1, Smoc2,
Snd1, Snora47, Snord88c, Snrk, Sorcs1, Sparc, Spc24, Specc1, Spred1, Srebf1, Sspn, Steap1, Stk17b, Stmn2, Stpg3, Styx, Synj2, Tac4, Tapbp, Tas1r2, Tcn2, Tcp11, Tcte3, Tdgf1-ps1, Tdrkh,
Tead3, Tenm3, Tent5a, Tg, Tgfbr2, Thbs1, Thsd7a, Tln2, Tmed3, Tmem108, Tmem123, Tmem150a, Tmem176a, Tmem176b, Tmem258, Tmem54, Tnfrsf1a, Tns3, Tom1, Tpm1, Tpm2, Tra2a, Traj23, Trak2, Trps1,
Tspan11, Ttc9b, Ttll3, Tuba1a, Tuba1b, U2af2, Ubc, Ubn2, Uck2, Ucp3, Unc5c, Urgcp, Usf1, Vcan, Wdr81, Wfdc2, Wls, Wnt10a, Xylt2, Ywhaq-ps3, Zbtb46, Zc3hav1, Zeb1, Zfp236, Zfp422,
Zfp467, Zfp503, Zfp524, Zfp862-ps, Zfp995, Zfpm2, Zmiz1, Zswim8

Genes that go down (548):
Gnptab, Rasl2-9, Swt1, Rtcb, mt-Cytb, Rnf10, Mir7081, Gm4852, Igfbp2, 4933431E20Rik, Aldh2, Cd36, Chrd, Lypd6, Rbbp4, Arf2, Pttg1ip, Tnfrsf12a, Stac3, Gsta4, Msln, Purb, Des, Gpc1, Krt80,
Rtn4, S100a6, Pax7, Cdc42, Alox5, Or12j5, Jup, Oxr1, Ap3d1, Lmo7, Cited2, Afap1, Antxr2, Cdc40, Pla1a, Sqle, Mycbp, Rad21, Rtkn, Sh2d2a, Gm5122, Stk10, Disc1, Ccnq, Six1,
Pinlyp, E030024N20Rik, Ankrd1, Ank1, Fam13c, Ptp4a2, St3gal5, Ezr, Brinp1, Efhd2, Slc8b1, Pcolce2, Mir6976, Frk, Mrps10, Gm16599, Vash1, Clns1a, Gpbar1, Tmcc3, Marchf6, Rhou, Cytip, Ptpn22, Sorbs2,
Frmpd1, Heg1, Svip, Ttn, Chrnd, Calcrl, Gm36635, Hacl2, Tnnt3, Hsp90ab1, Klf6, Sucla2, Slco4a1, Gabarapl2, Ahnak2, Zfp518a, Dusp10, Rmnd1, Iffo1, Mtor, Serpinb1a, Anxa7, Dbn1, Dapk3, Dnajc21,
Erbb3, Angptl4, Dnajb6, Tppp3, Grtp1, Igfbp5, Letm1, Gm12091, Abhd8, B130006D01Rik, Pacsin2, Pwp2, Rbx1, E330034G19Rik, Gm16167, Rab7b, Scart1, Myog, Pdlim3, Hdac9, Or2y1f, Gk2, Gm5855, Sorcs2, Gm4651,
Fscn1, Atp6v0a2, Gpx3, mt-Nd1, Daam1, Ackr3, Ywhaq, Dmpk, Slc25a3, Gm30083, Myl12a, Agps, Gap43, Hivep2, 5031439G07Rik, Gm6238, Pdlim1, Myrf, Nap1l1, Tdrd7, Itga7, Ugcg, Gm16058, Tas2r143, Gm15715,
Klf4, Cdk4, Deptor, Sirpa, Ap1m2, Gm10257, Platr28, Errfi1, F11r, Gm15918, Gcc2, mt-Nd2, Esrp2, Wfs1, Cdh13, Lgals3, Pdgfd, Chrnb1, Mfsd6, Emp3, Pde5a, Actn3, Slc18b1, Anks3, Ptprd,
Stx12, Ppp2r5b, Ccnd3, Hk1, Stard10, Gm7399, Txn1, Gm18391, Ildr2, Hhip, Rps26, Eif4a2, Lama2, Blnk, Spon2, Krit1, Thbs2, Cd44, Klhl30, Gm4419, Mir744, Adamtsl5, Agap1, Litafd, Gm10441,
Pip4k2c, Rhob, Ino80c, Btf3, Sema3c, Gm35507, Hbs1l, Col18a1, Dctn2, Gm11243, H19, Evi5, mt-Co3, Oaz1, Ly6c2, Esyt1, Lmnb2, Ube2l6, Nrbp2, Enc1, Nap1l4, Ranbp2, Maneal, Acadm, Creb5,
Laptm4a, Col4a1, Ranbp3l, Ndn, 1700019G24Rik, Acp3, Ros1, Gm7741, Lgals1, Serpinb1-ps1, Defb36, Ubash3b, Ect2l, Mest, Plk2, Zyx, Eif4h, Nisch, Ubb-ps, Sh3glb1, Prep, Itgb3, Tubb3, Nhsl1, Sptbn1,
Phip, Gmfb, Gm5315, 5033426O07Rik, Chmp4c, Xist, Ank3, Clcn5, Efhd1, Gm17980, Lin7a, Gm1947, Psd3, Ermp1, Ppp1r2, Pex3, Fndc1, Ptgs1, Aqp1, Dip2a, Cdc25b, 4930594M22Rik, Pde10a, Ddx3x, Tcf3,
Carhsp1, Gm29036, Tmpo, Macf1, Gchfr, Eif3b, Pvr, Rps27l, Trmt10c, Atp2a2, Tmem259, St3gal1, Pou2af1, Diras2, Vgll2, Gm17224, Tsks, Naip1, Tcf7, L3mbtl3, Serinc1, Stmn4, Ugp2, Tmem171, Calm1,
Kcna3, B4galt4, Sox9, C1qtnf3, Dyrk2, Tpcn1, Myom2, Gm8204, Rev3l, Sectm1b, Gm8227, Pldi, Dock7, Azin1, Fcna, Cdk1, Nxf1, AU021092, Sema6a, Ube2d1, Akirin1, Mycl, Midn, 6430548M08Rik, Ncdn,
Cd200, Vim, Slco2b1, Ly6a, Notch1, Fyn, Tpt1, Jam2, Dync1i1, Pkm, Ins2, Hr, Tmc3, Bin1, Syt11, Atp2b1, Stx7, Cat, Vps53, Slc25a2, Trmt9b, Ntn1, Cask, Six4, Lmntd1,
Crip1, Ryr1, Epha1, Baiap2l1, Suclg1, Cebpd, Anxa3, Bhlha15, Sowaha, Rps24-ps3, Snrpd3, Mbd3, Crip2, Or5k1, Psap, Adgrg6, Platr8, Trav13-2, 2310022A10Rik, Tnfsf9, Cnot2, C530050E15Rik, Cs, Barhl1, Ociad1,
Xrcc5, Ctsl, Rhoq, Ccdc80, Fgfr1, Or10am5, Plcg2, S100b, Heyl, Anxa6, Eif4g2, Rps15, Cdkn1a, Slc23a3, Gm26608, Calcoco1, Diras1, Rps15-ps2, Nadk, Sytl2, Btbd17, Septin10, Hif3a, Gm31532, Phlda1,
1700054O19Rik, Krr1, Ly6e, Sgcb, Myod1, Cd63, Eef2, Mgam, Gm12852, Actc1, Gna11, mt-Co1, Popdc1, Ints6, Slc46a2, Stk11, Igf2r, Tagln2, Add2, Gm9256, Nid1, Fam167a, Mif, S1pr4, Ext1,
Tas2r108, Maff, Rap1b, Lrp1, Syne2, Wdr93, Nedd9, Drp2, Hmgb1-ps6, Mrln, Abtb2, Drc11, Chrna1, Speer4a1, Tprg1l, Pwwp3a, Ado, Nr1h5, Map3k6, Adcy7, Foxo3, Acsl4, Ubr4, Ston2, Atp5f1b,
Nckap5l, Gm16364, Gm19427, Rps26-ps1, Arhgef2, 9330159F19Rik, Casp3, Plau, Dio2, Gm7589, Rars2, Actb, Osbp2, 9530003O04Rik, Hebp2, Osbpl3, Eif1-ps1, Serinc5, Hspg2, Glod4, Slc25a34, Cibar2, Prdx1, Tmem64, Coro1c,
Slc75a1, Mx1, Ccn2, Col3a1, Pdlim4, Fhl1, Gprc5b, Tcp1, Gm12854, Ywhaz, Etl4, Epn3, Hspb1, Slc30a4, Gm29811, Gm11263, Plxdc2, Plet1os, Gm5547, Bcr, Adh1, Prickle1, Stmn1, Msn, Eif2b5,
Ar, Ctsf, Timp2, Aldh3a1, Taf9, 9030607J07Rik, 1700047G03Rik, Mybpc1, mt-Co2, Pcgf3, Adora2b, Pxn, Skp1, 9630010A21Rik, Gm16867, Olfml2a, Hint2, Npnt, Mir345, Gm28068, Nefl, Btg2, Acap2, Tekt5, Adamts14,
Gm4535, Wdr37, Akap12, Ccdc141, Cd82, Mzb1, Snx18, 9130230L23Rik, Sgo1, Tmsb4x, Nab2, Ywhah, Serpinb9b, Sppl2b, Ptger4, Dcbld2, Rps12, Tanc2, Cox6c, Mymx, L1cam, Gatm, Sec63
